Organism: Homo sapiens
Source: Harmonizome dataset NIBR DRUG-seq U2OS MoA Box Gene Expression Profiles
Set type: drug perturbation
Association: gene-drug perturbation associations by differential expression of gene following drug perturbation
Measurement: gene expression by RNA-seq

Increased expression (78):
TMSB10, UQCR10, RPS27, RPS21, RPS18, FAU, RPL34, C19orf33, RPL13A, RPL35, RPL37, RPL37A, RPLP2, RPS29, RPL31, ROMO1, RPL38, RPS15A, RPS14, UBA52, RPL36, GSTP1, RPS5, NDUFAF8, RPS15,
COX6B1, RPL32, RPL18A, RPL28, NDUFC2, NDUFB7, MZT2B, RPS3, RPL41, NME1-NME2, S100A9, VPS28, RPS17, COX5B, NDUFB9, COX6A1, ELOB, RPL35A, UPP1, ATP5F1E, RPLP1, UBL5, SSR4, COX7A2, BLOC1S1,
MRPL13, PSMB6, LGALS1, NDUFB10, MRPL52, NF2, NDUFB11, RPL18, HCFC1R1, TIMM8B, NME1, MYL12B, RPL8, POLR2L, BLVRB, NENF, RNASEH2C, UQCR11, NDUFS8, HSPB1, NDUFA11, ID3, RPS12, RSL24D1, PRDX5,
TAF10, HSD17B10, FIS1

Decreased expression (2):
MCM3, SPARC

Gene set: BE-61-CB85_10uM
Dose=10uM (Novartis)
